Gene list: Supplemental, PMC6105712 (Tablesupplemental)
Species: Homo sapiens
Database: Enrichr library Table Mining of CRISPR Studies
Study: PMC6105712
Set type: hits from tables of published CRISPR screens

Genes (41):
- C1RL (complement C1r subcomponent like)
- GNPDA2 (glucosamine-6-phosphate deaminase 2)
- MIR3193 (microRNA 3193)
- SUPT4H1 (SPT4 homolog, DSIF elongation factor subunit)
- PRMT6 (protein arginine methyltransferase 6)
- FAM169A (family with sequence similarity 169 member A)
- ZNF585B (zinc finger protein 585B)
- RFTN1 (raftlin, lipid raft linker 1)
- SESN3 (sestrin 3)
- TRAK2 (trafficking kinesin protein 2)
- ALG10B (ALG10 alpha-1,2-glucosyltransferase B)
- TFB2M (transcription factor B2, mitochondrial)
- QSER1 (glutamine and serine rich 1)
- RAB27A (RAB27A, member RAS oncogene family)
- RAB8B (RAB8B, member RAS oncogene family)
- MCCC2 (methylcrotonyl-CoA carboxylase subunit 2)
- SLC49A4 (solute carrier family 49 member 4)
- ZNF227 (zinc finger protein 227)
- NAP1L3 (nucleosome assembly protein 1 like 3)
- SLC30A1 (solute carrier family 30 member 1)
- CDK8 (cyclin dependent kinase 8)
- TRIM16 (tripartite motif containing 16)
- DHTKD1 (dehydrogenase E1 and transketolase domain containing 1)
- ZNF618 (zinc finger protein 618)
- B4GALT6 (beta-1,4-galactosyltransferase 6)
- DRAM1 (DNA damage regulated autophagy modulator 1)
- KLHL5 (kelch like family member 5)
- ZNF267 (zinc finger protein 267)
- ZNF37A (zinc finger protein 37A)
- CARD8-AS1 (CARD8 antisense RNA 1)
- WDR19 (WD repeat domain 19)
- CDC42SE2 (CDC42 small effector 2)
- VANGL1 (VANGL planar cell polarity protein 1)
- IFT70B (intraflagellar transport 70B)
- TLR3 (toll like receptor 3)
- NIPSNAP2 (nipsnap homolog 2)
- KBTBD7 (kelch repeat and BTB domain containing 7)
- SLC38A7 (solute carrier family 38 member 7)
- EID2B (EP300 interacting inhibitor of differentiation 2B)
- HNMT (histamine N-methyltransferase)
- ERO1B (endoplasmic reticulum oxidoreductase 1 beta)
